Aprepitant_NCI-H1792
Homo sapiens, Harmonizome dataset Tahoe Therapeutics Tahoe 100M Perturbation Atlas

Aprepitant perturbation in NCI-H1792 cell line (Tahoe Therapeutics)

Set type: drug perturbation
Association: gene-drug perturbation associations by differential expression of gene following drug perturbation
Measurement: gene expression by RNA-seq

Increased expression (100):
GOLGA4, NAMPT, DSCAM, SOD2, UBR5, OGA, FNDC3B, KMT2C, KDM3A, GRB10, TRIO, FAM13A, RBM39, SPAG9, NGLY1, ATP13A3, WAC, HSP90B1, KDM2A, RAB1A, HIF1A, NR3C1, SRP54, ITCH, CD109,
NBAS, CTNND1, CANX, UBA6, SETD5, COPA, USP3, PIK3C2A, RICTOR, FHIP1A, SIK3, OS9, HIVEP2, RAB8B, SEC23A, UBE2H, RBPJ, AHR, DLG1, YTHDC1, YME1L1, HSPA5, PICALM, PUM2, ARRDC3,
SUCO, TRPC4AP, MARCHF6, BIRC6, DOCK5, ADD3, SEC31A, EIF3B, ADM, ANKRD17, NEDD4L, YEATS2, AKAP12, LRRFIP2, FAM107B, STRN3, MON2, HERC4, TTC3, HUWE1, ELL2, HELZ, MMAB, LRRC49, PPP2R2A,
ESYT2, COG5, KANSL1, P4HA1, EIF2AK3, EEF1A1, FNIP1, HNRNPA1, PID1, ELP2, SLC5A3, VMP1, SERINC1, TFPI, CHD1, CNOT2, CLTC, PDK3, CEP95, FBXL13, MINDY2, HNRNPU, FLNB, TAS2R14, PJA2

Decreased expression (100):
- GAPDH (glyceraldehyde-3-phosphate dehydrogenase)
- TMSB10 (thymosin beta 10)
- MT2A (metallothionein 2A)
- VIM (vimentin)
- FTL (ferritin light chain)
- FN1 (fibronectin 1)
- RPLP1 (ribosomal protein lateral stalk subunit P1)
- HMGA2 (high mobility group AT-hook 2)
- RPS19 (ribosomal protein S19)
- NRG1 (neuregulin 1)
- CDH13 (cadherin 13)
- CD44 (CD44 molecule (IN blood group))
- GLCCI1 (glucocorticoid induced 1)
- TIMP1 (TIMP metallopeptidase inhibitor 1)
- EGR1 (early growth response 1)
- CAMK1D (calcium/calmodulin dependent protein kinase ID)
- POTEF (POTE ankyrin domain family member F)
- PKM (pyruvate kinase M1/2)
- HMGA1 (high mobility group AT-hook 1)
- RPS6 (ribosomal protein S6)
- MAGI2 (membrane associated guanylate kinase, WW and PDZ domain containing 2)
- NDRG1 (N-myc downstream regulated 1)
- RPL35A (ribosomal protein L35a)
- SERPINE1 (serpin family E member 1)
- HSP90AA1 (heat shock protein 90 alpha family class A member 1)
- DPYD (dihydropyrimidine dehydrogenase)
- RPL23 (ribosomal protein L23)
- B2M (beta-2-microglobulin)
- MTSS1 (MTSS I-BAR domain containing 1)
- PTMA (prothymosin alpha)
- ANTXR2 (ANTXR cell adhesion molecule 2)
- RPL31 (ribosomal protein L31)
- PDE4D (phosphodiesterase 4D)
- IMMP2L (inner mitochondrial membrane peptidase subunit 2)
- RPL32 (ribosomal protein L32)
- PSD3 (pleckstrin and Sec7 domain containing 3)
- RPS8 (ribosomal protein S8)
- SYT1 (synaptotagmin 1)
- SDK1 (sidekick cell adhesion molecule 1)
- RPLP2 (ribosomal protein lateral stalk subunit P2)
- S100A10 (S100 calcium binding protein A10)
- RPL34 (ribosomal protein L34)
- RPL36 (ribosomal protein L36)
- SAMD9 (sterile alpha motif domain containing 9)
- CDCP1 (CUB domain containing protein 1)
- RPL37A (ribosomal protein L37a)
- PARP14 (poly(ADP-ribose) polymerase family member 14)
- LOC102724023 (glutamine amidotransferase class 1 domain containing 3B)
- RPL28 (ribosomal protein L28)
- RPS24 (ribosomal protein S24)
- EIF1 (eukaryotic translation initiation factor 1)
- STAT1 (signal transducer and activator of transcription 1)
- PITPNC1 (phosphatidylinositol transfer protein cytoplasmic 1)
- IER3 (immediate early response 3)
- RNF213 (ring finger protein 213)
- RPS12 (ribosomal protein S12)
- RPS23 (ribosomal protein S23)
- MARCKS (myristoylated alanine rich protein kinase C substrate)
- MX2 (MX dynamin like GTPase 2)
- LOC112694756 (uncharaterized LOC112694756)
- STC1 (stanniocalcin 1)
- LRMDA (leucine rich melanocyte differentiation associated)
- IFITM3 (interferon induced transmembrane protein 3)
- ITPR1 (inositol 1,4,5-trisphosphate receptor type 1)
- RPS5 (ribosomal protein S5)
- SP100 (SP100 nuclear body protein)
- PDIA3 (protein disulfide isomerase family A member 3)
- RPS29 (ribosomal protein S29)
- EDIL3 (EGF like and discoidin domains 3)
- RPS25 (ribosomal protein S25)
- SLC38A1 (solute carrier family 38 member 1)
- P4HB (prolyl 4-hydroxylase subunit beta)
- RPS21 (ribosomal protein S21)
- PNRC1 (proline rich nuclear receptor coactivator 1)
- PFN1 (profilin 1)
- CALM1 (calmodulin 1)
- IFI44L (interferon induced protein 44 like)
- PLIN2 (perilipin 2)
- CDH2 (cadherin 2)
- PHLDA1 (pleckstrin homology like domain family A member 1)
- RACK1 (receptor for activated C kinase 1)
- NTN4 (netrin 4)
- RPL11 (ribosomal protein L11)
- RPS16 (ribosomal protein S16)
- LGALS1 (galectin 1)
- S100A6 (S100 calcium binding protein A6)
- TMSB4X (thymosin beta 4 X-linked)
- RPL37 (ribosomal protein L37)
- NRP1 (neuropilin 1)
- MAP4K4 (mitogen-activated protein kinase kinase kinase kinase 4)
- MYADM (myeloid associated differentiation marker)
- LOX (lysyl oxidase)
- SERPINE2 (serpin family E member 2)
- RPL30 (ribosomal protein L30)
- RPL19 (ribosomal protein L19)
- DST (dystonin)
- IFI6 (interferon alpha inducible protein 6)
- BTG1 (BTG anti-proliferation factor 1)
- MECOM (MDS1 and EVI1 complex locus)
- RPS11 (ribosomal protein S11)
